# LJP005 BT20 3H-dasatinib-10

Organism: Homo sapiens
Source: Enrichr library LINCS L1000 Chem Pert
Set type: genes differentially expressed after treatment with a drug or compound
Resource: https://clue.io/

Up-regulated or higher (21):
- CX3CR1 (C-X3-C motif chemokine receptor 1)
- IGL (immunoglobulin lambda locus)
- GPM6B (glycoprotein M6B)
- SERPINB2 (serpin family B member 2)
- CDKN1B (cyclin dependent kinase inhibitor 1B)
- CLCA1 (chloride channel accessory 1)
- NOTCH1 (notch receptor 1)
- SST (somatostatin)
- NUPR1 (nuclear protein 1, transcriptional regulator)
- CFD (complement factor D)
- TMT1A (thiol methyltransferase 1A)
- TSC22D3 (TSC22 domain family member 3)
- VAV3 (vav guanine nucleotide exchange factor 3)
- AGT (angiotensinogen)
- FGL2 (fibrinogen like 2)
- NEAT1 (nuclear paraspeckle assembly transcript 1)
- SELENOP (selenoprotein P)
- IMPA2 (inositol monophosphatase 2)
- SH3BP5 (SH3 domain binding protein 5)
- RAB21 (RAB21, member RAS oncogene family)
- JCHAIN (joining chain of multimeric IgA and IgM)

Down-regulated or lower (35):
- ALDH1A3 (aldehyde dehydrogenase 1 family member A3)
- CCN2 (cellular communication network factor 2)
- CCND1 (cyclin D1)
- CD55 (CD55 molecule (Cromer blood group))
- CTSZ (cathepsin Z)
- CXCL8 (C-X-C motif chemokine ligand 8)
- DUSP4 (dual specificity phosphatase 4)
- EFNB2 (ephrin B2)
- EGR2 (early growth response 2)
- EIF5A (eukaryotic translation initiation factor 5A)
- FOSL1 (FOS like 1, AP-1 transcription factor subunit)
- GOLM1 (golgi membrane protein 1)
- HBEGF (heparin binding EGF like growth factor)
- HLA-DQA1 (major histocompatibility complex, class II, DQ alpha 1)
- HLA-DQB1 (major histocompatibility complex, class II, DQ beta 1)
- IER2 (immediate early response 2)
- IER3 (immediate early response 3)
- JMJD6 (jumonji domain containing 6, arginine demethylase and lysine hydroxylase)
- JUN (Jun proto-oncogene, AP-1 transcription factor subunit)
- LRRFIP1 (LRR binding FLII interacting protein 1)
- LSR (lipolysis stimulated lipoprotein receptor)
- MAFF (MAF bZIP transcription factor F)
- MALL (mal, T cell differentiation protein like)
- NR4A3 (nuclear receptor subfamily 4 group A member 3)
- PHLDA1 (pleckstrin homology like domain family A member 1)
- PHLDA2 (pleckstrin homology like domain family A member 2)
- PLAUR (plasminogen activator, urokinase receptor)
- RGS4 (regulator of G protein signaling 4)
- SPINT2 (serine peptidase inhibitor, Kunitz type 2)
- TACSTD2 (tumor associated calcium signal transducer 2)
- TGM2 (transglutaminase 2)
- THBS1 (thrombospondin 1)
- TPM4 (tropomyosin 4)
- TRIB2 (tribbles pseudokinase 2)
- ZFP36 (ZFP36 zinc finger CCCH-type)
